Organism: Homo sapiens
Source: Harmonizome dataset LINCS L1000 CMAP Chemical Perturbation Consensus Signatures
Set type: small molecule perturbation
Association: gene-small molecule associations by differential expression of gene following small molecule perturbation
Measurement: gene expression by L1000 assay

Increased expression (204):
HSDL2, ARHGAP28, ITGB8, GGPS1, LMNB1, CPNE3, TDO2, XPO1, PRKCI, HLTF, CCNA1, ASCC3, DDX60, TOP2A, NUP88, SUSD4, VPS26A, LAMP2, PKNOX2, H2AP, TRIAP1, ATP6V0E1, IFI44, DPP4, C5orf15,
RARRES2, EIF4G2, C1GALT1C1, PCYOX1L, TASOR, ADRB2, CD19, RCAN2, HSPB8, LINC00623, CKAP2, CDC42EP4, TMEM35A, PFDN6, MAP3K5, ZNF217, TRIM22, GLO1, SOCS3, ROBO1, TDG, ADH1A, HSD17B3, INSL3, COL3A1,
VAMP5, TNFRSF1B, WDR41, MKKS, INSL6, HSPB3, PDHA2, CLEC2B, LIFR, KLHL11, PRPH, CSE1L, ZNF451, CDC23, STK3, TSSK1B, PRKACA, ATG3, RHOT1, POU3F4, HNRNPH3, C8G, ARFIP1, KLK8, SYT13,
CFB, RACGAP1, POM121L2, FGF18, PDE7B, HTR3A, NBR1, C1GALT1, TCP11, OSR2, ILRUN, IL13RA2, TSN, OLFM1, GALR1, TOR1AIP1, CYP3A7, PAGE4, SACM1L, NDUFA8, APOA1, C2, C6, HTR3B, PCMT1,
ASCL1, TMOD1, NSF, CCNE1, RWDD1, CRNKL1, PPFIBP1, TBK1, NTRK1, ADH5, KIFC1, SCN10A, PRKY, VAMP4, CCDC47, PBX3, MED4, SPTSSA, WNT7A, COL1A2, RLN1, MYLK3, RHBG, HERC5, TMEM74B,
TMEM9B, TRAPPC13, RTP4, HMGN4, ETV7, ASTN2, ACAP2, HTATSF1, SLC25A28, YTHDF3, UBE2W, GCNT4, CD226, DCUN1D4, LMAN2, SUCLA2, ARL4D, ISOC1, SLC25A4, MTRR, ZNF606, ZSCAN31, GPR107, CAPZA1, PON1,
POU3F3, LUC7L3, KLK7, DAG1, SCGB2A1, SUPV3L1, GSTA4, COPS4, SLC13A4, G3BP1, PPIP5K2, VPS41, WNT3, CAMSAP2, C8B, TSSK2, TSBP1, NSG2, ITIH1, OSBPL11, PROS1, IFNGR1, NLGN4Y, PPP1CC, ISL1,
MMP10, CTAG2, CASP3, AAMDC, MGST2, EIF1AY, AOX1, HCFC2, MYT1, TMEM14A, CFHR2, PRRX1, CYP2E1, KIFAP3, CC2D1A, BUB1, CARTPT, MAP4K1, HSD17B1, ZNF701, GNPAT, H2AC6, F13B, DUSP21, AGTR1,
TAP1, GABRE, LSAMP, GBP1

Decreased expression (195):
MSRA, SLC25A37, DHDDS, DCP1A, ERGIC3, LITAF, SLC12A3, AGR2, BFAR, ADGRA3, MYO5C, GGA1, MLXIP, FKBP2, BMP8A, PGCKA1, DGUOK, RRP12, CENPBD2P, UBE2G2, MUTYH, EEF1AKMT3, REPS1, CSNK1G2, ACTR3B,
HPCAL1, PUS7, AGAP1, GABRD, PLCH1, PLIN3, STC2, CEBPD, TGFA, CSGALNACT1, NT5C2, AKR1B1, HAO2, H1-0, TCEAL9, CSF2, DCAF7, COMMD4, RTL8C, PDLIM4, NOP14, AMFR, SLC29A1, KCTD5, TRIM44,
KCNA4, RHOF, DENND2D, ZBTB16, EPM2A, GNG5, FOSL1, RAB31, ADORA2B, DPP8, THSD7A, MYC, IQCK, TMEM63A, UCHL1, AP3S2, PGD, ZNF500, PI4K2A, RAB11FIP3, HMGA2, TMEM151B, DGCR5, POLR3E, CYP27B1,
MAEA, PLSCR3, MAGEC1, NPHS2, MYH9, RHOT2, NMB, RHPN1-AS1, CROCCP2, BBIP1, KLF9, GRM1, DENND4C, CNOT7, ELOB, MKS1, PRKRIP1, PLTP, ALKBH1, DDX21, UQCRH, ABCC1, SLC35E3, METTL22, RAB36,
FKBP11, CSNK1E, TWNK, SETD5, MAK, RASA4, TMEM184B, INTS11, MSANTD2, SLC8A2, RPP14, KIF14, CFAP74, KIFC3, CUX1, MYO1E, RBMS1, STK24, KIAA0319L, DCSTAMP, XYLB, GNA11, ACO1, HK1, OAT,
ORAI2, MMS19, SYNJ2, APRT, EIF6, PYCR1, ARHGAP32, UGGT2, TUBGCP4, PTGDR2, LETM1, MXRA8, UBE2E3, NPAP1, NME4, AP3D1, ADGRE5, LINC00115, RXYLT1, KDM4B, ZNF276, EIF4EBP1, SLA, CD28, POLR3D,
AQP3, ACSL3, GLB1L2, CDA, MOBP, PPARG, CDH22, XPO6, ZKSCAN1, SMOX, CRK, ABLIM1, DNAJA4, ARMCX3, METTL1, STARD8, NUDT9, MPG, ARHGEF40, PDPK1, SLC25A13, SLC30A3, FBXL14, SLC7A11, LDHB,
KLF2, CEBPB, BASP1, GLA, RSL1D1, ECHDC3, CCL17, TMEM243, CCL18, DNAJB2, MLST8, PACSIN3, ASB7, CYP24A1, CDC42EP2, TUFM, CALU, SEC61G, IFFO1, ARHGEF2

Gene set: BRD-A67697194
